ATAD5
Homo sapiens, Harmonizome dataset CM4AI KOLF21J CRISPRi Gene Perturbation Atlas

ATPase family, AAA domain containing 5.  (NCBI Entrez Gene Database, 79915)

Set type: gene perturbation
Association: gene-gene perturbation associations by differential expression of gene A following perturbation of gene B
Measurement: gene expression by RNA-seq

Increased expression (356):
PARP6, SEPTIN8, TIGD1, B3GNT7, ZC3H3, PDLIM4, MIOS, SMYD2, SNAPC2, ARHGAP45, JCAD, DSC2, GALE, AP3M2, C3orf18, BAP1, ST6GALNAC6, RPS6KA6, SWSAP1, POU6F1, VEGFC, SPPL2B, PHLDA3, ALG10, SLC5A12,
HECA, CXCL3, SLC60A1, LPAR4, TIPARP, APCDD1L, RTN4R, GABRA2, BORCS8, PRXL2B, SPINK2, ATP8B4, RNF25, FBXW12, PI4K2B, CAMKV, FAM32A, SLC25A27, CAMSAP2, TRAIP, ZNF514, TATDN3, PLEKHO2, PARP16, RBBP7,
DNASE2, MOXD1, CLSTN3, BTG2, PPARA, MARCHF1, TCTN2, THBS2, PDLIM3, NDUFS4, PIK3C2B, NECTIN2, ILK, SS18L2, TMEM165, RUNDC1, ZNF76, PEX19, TAF8, INHBC, ARHGEF19, NOTO, SLC6A9, C16orf89, ANGPT4,
ZSCAN20, NKRF, CXCL1, LHCGR, KBTBD12, ABCC8, CD7, ARV1, ZNF282, HPGD, SNAP29, CD163L1, ATXN7L2, ZNF461, SPOCD1, EPHX2, SLC16A7, FIGNL1, TRPC3, PEAR1, TMEM191C, ZBTB49, VSTM2L, NXPH1, CYP2E1,
CORIN, ADAMTS1, CROT, WDR88, RAB9B, SLC16A6, PHKG1, PLAGL1, ZBTB45, PPARG, ANKRD24, EML2, TNFSF11, OPRD1, EPCIP, PLEKHA2, ZNF224, TMEM106A, MLN, ATRIP, C20orf203, SLC1A4, LPIN3, ABCC10, TMPRSS9,
ACSL6, ERV3-1-ZNF117, CATSPERB, ZNF600, RAB3D, BEND6, KIF13B, BTBD6, B4GAT1-DT, AGA-DT, C19orf85, SHLD3, H3C10, NPIPB2, PEAK3, TEX46, JHY, CLBA1, MATCAP2, DNAAF11, BBOF1, SEPTIN6, RIPOR1, PCP4L1, CDKL4,
DEPDC7, CXCL17, CD47, RECQL4, CLIP3, FOSL2, NAGPA, APC2, TFPT, PCDHB14, SCRG1, IL12RB2, GPR161, TMEM229B, NKX3-1, PRKCD, KCNAB2, PARS2, ZNF684, OR10AG1, PM20D2, PPP1CC, C2, RBM46, CEP131,
PPOX, ZFP3, SPDYA, SLC9A9, LEF1, L1CAM, ADGRG1, TLR2, RHBDL2, FSCN3, TULP2, EBF4, IBA57, DDX60, HDAC11, AQP5, PRSS3, SLC9B1, CLRN1, FAM222A, CYP1A1, ECH1, SCML1, OXSM, TIGD2,
C2orf66, MEGF10-DT, TMCC2, REC8, PTGDR, TMEM54, ZKSCAN4, LIG4, LMF2, PTPN3, ZNF473, CMTM1, PLA2G4A, LMTK2, ACE, MANEA, PHOSPHO2, IL13RA1, AURKC, CCDC7, SH2D4A, GABRR2, SCD5, ATP10D, OCA2,
LYPD5, HSPA4L, CDH23, SIPA1, KCTD15, TSPAN11, ZNF415, CSNK1G1, ADCY4, RSPH9, KCP, ZNF112, SIDT2, KLC2, ZNF510, NDNF, KCTD21, RSPH10B, XG, SPATA45, DHH, DENND1C, P2RX4, DNASE1L1, MAPT,
SERPINI1, CCKBR, ARL9, LSMEM2, DOCK8, NUMBL, CHST6, GPER1, WRAP53, IGFBP6, OR52A1, MAFA, CCDC38, IFI27, MED8, ZBTB32, CLEC2D, NELFA, MSRB1, TRIM44, KHK, CTDSP1, POPDC3, FAT4, CEP44,
PTCHD4, FBXL16, PRDM15, SPN, ITIH4, P4HTM, NCCRP1, AARS2, DGKE, SLC43A3, SPINK14, BTBD17, GPR78, EFR3B, ZNF391, CACFD1, ARRDC4, RBKS, RTN4RL2, ADM2, MXD3, VSIG10L, RADIL, RNF224, FUT1,
SLITRK3, SH3RF2, TSACC, CCT6B, DGAT2, KCNIP3, TMEM81, FOXO4, CCDC184, GEMIN4, C10orf95, GPD1L, ZNF296, RAB24, KCNH4, SLA, KIAA0319, ZNF605, RAB27A, ZNF184, IP6K1, BCL2L11, ZSCAN32, TMT1A, BRMS1L,
ARRDC3, POMT1, ANKRD36B, SGMS2, EDA2R, SRRM5, DACT2, CCDC50, SRSF8, SCYL3, PIGM, SULT4A1, WDR72, GNAI2, ARPC4, GANC, SLFN5, GPX3, INF2, ZNF567, IPCEF1, TMEM167B, DCLRE1A, NCDN, MFSD1,
PTK2B, SEMA6C, FRY, USB1, SELENOH, ATP6V0E1

Decreased expression (169):
MYO5A, FAM171B, TENT4A, CIAO3, FXYD1, COG6, SOCS4, MEX3A, KIT, SESN1, TESMIN, BCAS4, CYP19A1, TRDMT1, DHX40, DPY19L3, LASP1, ATXN3, TMEM53, SS18L1, SLC22A5, DTX3, ACSM6, GSAP, SYS1,
THEM4, BLVRA, GEMIN2, CELSR3, WARS2, SLC35E1, ABCA5, MALL, P3H4, UPRT, ZNF16, ATG16L2, AGMAT, ANKRD29, SLC33A1, ANKRD49, GALC, EXOC6, SERTAD3, C5orf34, PPP4R4, PTGFRN, SLC38A4, PIGG, APEX2,
SH3KBP1, LRP6, VARS1, FAM219B, PYCR3, MIDEAS, SGF29, GTF3C5, RTL10, DCTN6, TMEM35B, RFNG, SYT9, SCHIP1, UNKL, PC, KCTD14, LHX4, CTSA, SMIM29, YIPF2, KLHDC9, ACBD5, DHCR7, WIPF1,
ZNF700, SLC13A4, MAPKBP1, TIMM23B, RNF180, TAC4, KLRG1, CCDC3, ZMYM6, AR, CYB5D1, C19orf47, COG4, FILIP1L, PLIN3, GPR156, CRACR2B, PLEC, CTNNBL1, ARHGEF35, ZNF573, COL10A1, ASB7, DUSP19, FHL3,
TZMP1, FIBCD1, CCDC107, ZNF786, THAP1, FBXO31, MFSD12, F2R, FAM20B, POLR3F, RAB5B, MTCL2, EME1, PIR, NCEH1, MKI67, LDLRAP1, NACC2, RAPGEFL1, OGG1, ZSWIM8, VAMP2, MTRF1, HEXIM1, TONSL,
ANKRD18B, DPM2, HBP1, CIZ1, PPP2R2C, SLCO4A1, NPTN, RASSF7, CMTR1, ENPP5, EPHA1, SEMA6B, ZDHHC15, ATG7, ZNF267, EHD4, TWNK, DLG4, ZNF385D, RHEB, INTS10, NGRN, RTKN2, CENPH, LRRC4C,
DCP1A, SRPRB, NFATC4, TTI1, INTS3, MUTYH, TTLL5, DDX19A, MAFG, ATE1, RRP7A, SIPA1L3, TSPAN18, DNAJC17, SAAL1, ZBED1, SETDB1, PPP1R35, M6PR
